Silenced gene: ZNF829
Species: Homo sapiens
Database: CM4AI KOLF21J CRISPRi Gene Perturbation Atlas, Harmonizome

Up-regulated genes (225):
SPATA3, MIA3, ZNF761, RNF180, SLC17A7, FMNL3, ZAR1L, RELA, HTRA4, ZNF556, DNAAF6, SPEM1, ARHGEF7, CD3E, MUC17, DIO1, TUBA3E, AGAP9, HES3, ATOH1, EVI5, WNT16, SRPK3, OLIG2, UBXN2B,
SPATA46, C1GALT1C1L, CATSPERT, CDH22, CYP3A43, INSRR, UTS2R, IGFL3, CDO1, PIGR, ACRBP, SAG, F7, LMOD3, TGM5, PAGE4, APOBEC3A, KCNA1, DAW1, PCDHB6, OMA1, SMIM45, ITGB2, HAPLN2, GPR161,
ZC3H11B, HYCC1, APOD, AQP6, CCR3, TMEM207, HTR3C, SCEL, NR1H4, LRRC73, SMIM5, SPAG6, RAET1E, HES2, EIF3K, SMN1, CLEC3A, FBXO39, OR2AT4, ADAM2, ANXA2R, MAS1, CLEC12B, PVRIG, CTXN2,
MDFIC2, MINDY4B, PDILT, MOS, FMR1NB, IQCF1, OTP, CAPSL, CLEC4D, SLITRK6, CABP4, MYPN, KCNA7, IGDCC3, TNFRSF13B, PDCD1LG2, AGXT2, POLI, MAGEA2B, CEP44, MOV10L1, CD8B2, ERFL, TYROBP, CXorf58,
EFCAB3, LCN12, CLEC1A, RHCG, SUFU, NANOS3, SLC5A7, OLFML1, GABRR1, RASGRF1, FAM153A, CHTOP, SLC6A17, BANF2, BMP5, DNASE1, MMRN1, CLDN14, FBXO22, FGF3, RNMT, FGF6, STAC3, TAAR1, FBXO46,
EIF3I, ACOT12, RHAG, AWAT1, MUC15, NUDT18, OR9Q1, SLC30A2, GPR12, RXFP4, TGM3, PDIA4, THOP1, P2RY2, FABP9, SLC35F3, CHRNA2, EZHIP, MS4A18, LIPN, SYTL4, FCER1G, WDFY3, KCNC2, EXO1,
ABCA13, LAPTM5, ADGRL3, PRSS55, FZD1, AMN, PCDHGA3, CHP2, DMTN, CATSPER1, LCP1, HACL1, PRSS21, ZNF800, HCRTR1, P2RY10, MIA, SMIM22, SAPCD1, SLC36A3, ODAD1, PLEKHG7, SRARP, SYT6, TLR7,
NPIPB15, LORICRIN, LRRC74B, ANXA10, OR2A1, PLVAP, LRRC63, DMRTB1, KCNA2, WFDC9, GDF10, RNF183, STAT2, FUT6, EN1, MTARC1, FBXL18, NIPBL, DACH1, TNFSF8, ANKRD62, CFAP184, PODN, ARL14EPL, SLC12A3,
ZBTB35, SNAI2, THEMIS, GFRA3, GATA1, IGFBP4, SMYD1, MB, MSR1, HTATSF1, CPHXL, ANKRD20A1, BHLHA9, OR10A2, PRPH, ALMS1, PCDHGB2, E2F8, AMPH, SELP, DCHS2, ACTL10, WNT11, PPP1R3A, GMPR
